# K562_NVP-BSK805 2HCl_1µM_24h

Organism: Homo sapiens
Source: Harmonizome dataset Sci-Plex Drug Perturbation Signatures
Set type: drug perturbation
Association: gene-drug perturbation associations by differential expression of gene following drug perturbation
Measurement: gene expression by RNA-seq

NVP-BSK805 2HCl 1µM perturbation in K562 cell line at 24h timepoint (Sci-Plex)

Increased expression (500):
MUSK, NCOA3, GSE1, STXBP5, MYO1D, ZNF106, KRT8, PLCL1, BCAS3, ANO10, SYTL2, H2AC6, EIF3I, HBG1, PPP1R9B, DDX56, PCSK6, BPTF, SLC39A6, EPB41, APPBP2, TLK1, BSG, RPLP1, NR6A1,
NAA25, RSRP1, ZNF644, CLCN3, SBNO1, WWOX, TAF15, ABHD3, SCD, TRIM33, TMEM116, RERE, KRT19, SMARCC1, WDPCP, ACTG1, TNRC18, TUBB, BUD23, EIF2B3, UBTF, ABL2, PLCB1, EPRS1, MACROD2,
TMEM267, PARP1, MMAB, SEC31A, TCF7L2, ERC2, PLEC, PRKAR2B, IGF2BP1, PHF3, EVI5, PPP6R3, UNC13D, AARS1, TXNDC12, YME1L1, P2RX1, NFIA, HSP90AB1, ERBIN, MBTD1, HSP90AA1, ZC3H13, HADHA, STK24,
TRPS1, GATA3, PABPC1, PHGDH, ATAD2, AKAP10, CYRIB, TCF12, RSL1D1, DIP2B, PTBP1, NT5C2, RPS14, KPNA4, MAD1L1, PHC3, RPL18, UIMC1, RBM33, TRIM37, NSD3, MAGT1, ZSWIM6, SLC7A11, KIF5B,
CAPZB, GCC2, PPIB, ZNF655, CST3, LMNA, GANAB, ADGRV1, RPS3, PPIG, SPOP, GDI2, CSDE1, PARD6B, SNX25, MFGE8, FLNB, STX8, MTDH, RANBP9, ARID4B, NAV1, PRR11, IGF1R, DCBLD2,
RAB6A, ASXL2, ACSL3, VPS39, EP300, TPM3, CCNY, CHD4, ZNF800, HBG2, HNRNPM, LRP12, DSPP, TMBIM6, DMWD, GNPDA1, KRT18, P4HA1, TRAK1, LDHB, SMAP2, ANAPC1, SKAP2, KLHL22, RPS13,
MARCHF3, DSTN, PA2G4, SF3B2, RNF216, THOC2, HOMER1, CDC73, NQO1, HNRNPD, DARS1, TOR1AIP2, MYSM1, RSF1, ILRUN, SPPL3, ZNF721, FRYL, PDZD8, NIPBL, GMDS, HACD3, FAM193B, KCNQ5, LARP1,
CCDC6, RPN2, COMMD10, PDS5A, TTC3, SULF2, ABL1, PTPN18, NSD1, SLC6A4, FAM89A, IRF3, ENO1, CXXC5, ARL15, PTPRJ, RESF1, SOD1, WDR70, NCOA1, ZBTB20, POLH, RPS8, IGBP1, AFF1,
RPS6, JARID2, FIG4, BDP1, TRMT11, PKM, SUZ12, FBXL20, NDUFV3, NSMCE2, NPL, ZC3H6, CTDSPL2, TNRC6B, AVL9, ADARB1, HDGFL3, HIP1, ZZZ3, TRPM7, PI4KA, ANP32B, CEP290, DRC8, STAT5B,
SEPTIN6, RPS10, SLC25A3, UBAP2, CYP20A1, RPS6KA3, SFTPA2, DTNA, CAMTA1, ARHGAP6, CLSPN, HNRNPC, RSU1, MPHOSPH8, DPY19L4, BRD10, SLC38A10, CCSER2, SLC39A11, CYB5B, UBE2D2, GTF2IRD1, COPS4, POU6F2, MAN1A1,
EGF, AIMP1, GALNT11, RPS18, SSBP2, PAPOLA, BCR, PRNP, ZNF429, TBC1D14, HNRNPU, WDR33, PPARGC1B, ARHGAP21, GNAS, MARK4, NT5C3A, TIMM44, EIF1AX, SPC24, SMIM44, NQO2, UBA2, RTN3, RPL34,
NRIP1, MEF2C, SDHB, ANKRD23, ZNRF1, SRPK2, MARK3, PPM1B, SLC3A2, SLC25A17, GRAMD1A, PTTG1IP, NUP107, AFDN, PSMB2, METAP2, NAP1L1, COXFA4, SESN1, RPS2, KIAA1328, PPP3CB, PTPN1, FARP2, COA1,
ANAPC7, LSM14A, SUSD1, RIOK3, PAN3, VPS13C, PPP1CC, RAD21, NEBL, FNBP1, RAB23, N4BP2, COL21A1, VCP, CLTCL1, MAP2K4, ARHGAP17, ATP5F1A, PDSS1, PTGES3, NPM1, RSL24D1, CERT1, RBM25, HNRNPA1,
ROCK1, TAC4, ABCA8, RHBDD1, INTS7, WASHC3, GMEB1, TBC1D9, LARP1B, DARS2, CIRSR, CFDP1, SHQ1, AMMECR1, RAB27B, SLC25A33, ABCB8, CLNS1A, DHX30, ACER3, FAM78A, HMGN1, STRBP, RACK1, MPV17,
HDAC8, SPPL2A, HSPA4, NELFCD, ZDHHC20, MOB1A, ELAVL1, SIN3A, TNPO3, SH3GLB1, MINK1, RCHY1, PLEKHA5, DNA2, ZNF217, ANK1, GOLGB1, CCNC, CPSF4, KIF13B, TEAD1, PCCB, ZFPM2, BRWD1, SKA2,
VMP1, GALNT10, C21orf58, TMEM164, CRK, ECD, SH3BP5, EEA1, TBC1D9B, LARGE1, DR1, STON2, TOP6BL, CNTN5, APLP2, SP3, CLCN4, CDC42BPA, PUDP, KMT5B, FARS2, VEZT, ADH5, HUWE1, ACTR10,
UBE2H, HELQ, SOCS4, DPP9, SERTAD2, TRAK2, NDRG1, ATP6V1C1, HDGF, PHF14, SPTA1, COG4, SH3BGRL, GTF3C1, IREB2, SET, NR2F2, PLEKHA2, EDF1, HSPA1A, ATP5MC3, WASF2, PSMA5, NEU3, THOC5,
NUDT4, TYW1B, HSDL2, KCNH5, TMED10, SLC20A2, FBXL17, PSME4, SIPA1L3, CDC42, FAM120B, RALA, WWP1, EZR, MARCHF6, GABBR1, ARL6IP1, SLC38A9, MIER1, CARS1, MAML3, EPC2, CLSTN1, LAMP2, CHCHD2,
TKT, TMEM41A, CMTM6, FZR1, PBX1, PPA1, SPC25, H1-10, TEX9, SF3A2, ASCC1, RPSA, KIF15, HSPH1, WARS2, BCAP31, PTPRK, RNF38, OAZ1, RNF24, TMEM43, LMAN1, PITX1, PACS1, SLC30A9,
RNF138, COG8, UBE2L3, XRRA1, DMD, LASP1, RDX, BBX, MAFG, CAMSAP2, ATOSA, RPAP3, PRIM2, PSMB1, UBE2B, DHX57, ESYT1, KLF3, CAMKMT, ATP11B, CEBPZOS, ANXA2, DLG1, ATP9B, KLHL27

Decreased expression (500):
MAML2, ACTN4, FHIT, MACF1, ASPM, DIAPH1, JMJD1C, IGF2BP2, CRKL, LMBR1, TTC28, CDKAL1, PICALM, MKLN1, ANKRD28, PRKCA, SRRM2, TIMP1, CALR, ATXN2, CDK13, NUP214, PSMD5, LYRM4, NUP98,
NGLY1, HP1BP3, CCDC91, ZMYND8, GOLGA4, SETD5, ARHGAP11B, EGLN1, GNGT1, EIF4G3, SLCO2B1, CCDC57, MKI67, CD2AP, FKBP5, KIF13A, CEP295, GFOD1, MEIS2, KIF2A, ST3GAL3, HSPA9, DNM2, DIAPH3, RHOBTB3,
SLC25A25, COG5, ESYT2, AIG1, YTHDF2, ASPH, USP34, CALU, KIF18B, SLC6A6, RBM6, FGF13, GATAD2B, UBR1, CTBP2, GART, USP32, SF3A3, AK1, CDC14A, ZNF609, HSPA5, MAP4, AGO2, SLC38A1,
KANSL1, CREB3L2, VPS13B, TNFAIP8, BABAM2, SMYD3, AGAP1, TFRC, ARID1B, TUT4, CBL, OGA, IQGAP1, TASOR2, AKAP9, ATF7IP2, ZFYVE9, RHOT1, GMPS, CENPC, MED13L, PKP4, VAC14, PSMD1, KMT2C,
UBE2D3, LYPLA1, BMP2K, HMGCS1, SNRNP40, CDK6, PHACTR4, CDK19, UBE3D, CENPE, ZRANB3, POTEF, TGOLN2, TMOD1, ALDH1A2, BRCA1, SLC35D4, LRRC61, CDCA2, CSE1L, SEL1L3, EFTUD2, PIK3C2A, CTCF, TAPBP,
SLC25A37, HEATR1, USP14, UPF2, HNRNPF, ADD3, FAM13B, LYN, PTPN7, MCU, KIF4A, SUPT6H, WRN, WDR26, TBCK, RICTOR, PTK2, HECTD4, TCF25, NUP153, SCARB1, DNM1, GPC5, ELAPOR2, TCERG1,
PSMA1, NDUFAF2, NEK7, SUCO, ARHGAP24, OSBPL3, MSI2, STX5, PHKB, DYNC1LI2, LRCH3, RYBP, EXOC4, WDR36, FBXO28, AGO3, AKIRIN1, CLIP1, SRSF4, SRGAP2, PPP2R5C, UBR2, RLF, DCTN4, TTC33,
NCAM2, SINHCAF, NUFIP2, RHEB, BTAF1, ZEB2, NARS1, EMP2, MGAT5, CAPN1, CFAP161, MBD5, SH2B3, ARFGEF2, KDM4B, SUPT3H, REPS1, KRIT1, MOB3B, CCDC88A, PPA2, TMEM245, TCAF1, DNAJC1, SAMSN1,
SEPTIN11, SPTLC2, GDNF, CLCN7, ZYG11B, PDIA6, SDCCAG8, FOXJ3, KPNA6, RIOK1, USP48, RNF149, HECTD1, DDI2, UBE4B, PIF1, P4HB, SFMBT2, ARHGAP15, DNAAF9, RPLP0, PHF21A, ASF1B, MED15, CUL4A,
TANGO2, RFWD3, MAN1A2, STIL, EML2, GRAP2, FAM120A, AP1G1, PPP6R2, RBBP6, UBXN7, CEP350, SORCS1, HS2ST1, DCAF10, SECISBP2L, TTC7B, OPA3, SLMAP, PPP1R12B, KYAT1, MSH3, ACBD6, SUGP2, NCALD,
NOP58, GSTK1, MACROH2A1, TTC21B, KDELR1, PTPRA, FBXL13, ATXN10, RHBDD2, ACO1, TRAPPC9, YEATS2, ATAD2B, ATP1A4, PDE3B, FBH1, XRCC6, CARD11, KIDINS220, GPAT3, INO80, ANGPT1, AHCTF1, VTI1A, GALK2,
KAT6A, UBE3A, LRP8, SND1, PIAS2, SLC35F2, NDC1, SCN9A, BAZ1A, RUFY2, NBAS, HMBOX1, RPS19, FBXO17, ITPR1, PAIP2, LARP4, NFAT5, SUN1, ACBD3, EPHB6, SENP5, SMC6, CUL5, VPS41,
ABO, CDCP1, PRKRA, COMT, PSMD14, EIF2AK3, BMPR1A, IPO11, MYL6, SLC25A21, ARAP1, CHD1L, NFYC, CHD3, NUDCD3, SLC25A2, LONP2, TK1, TOP3B, ABCF1, PHLPP1, SLC9A1, SAFB2, OGT, NUP210,
STRN3, USP37, FAM117A, MON2, FAF1, WDR45B, PRELID2, RCOR3, ZMIZ1, MTFR1, GTF2H1, CBX5, LUC7L3, ECPAS, YWHAG, EYA3, NADK, ATP13A3, GPR107, DHX15, S100PBP, RANBP1, G3BP1, GNPTAB, MRTFB,
TNKS, HNRNPH1, CASS4, PIGG, HSPA13, PHTF2, STT3B, EIF3E, UBE2R2, TRAPPC11, DOCK2, UBN1, RNMT, DHX9, EZH1, ZNF804A, GULP1, RIPOR3, LIN28B, SACK1A, PRP4K, SLC4A2, TMEM50B, C16orf95, PDE8A,
LIN9, EMSY, LRPAP1, HNRNPH3, TMSB10, NDFIP1, MBOAT7, UBA6, PSMD12, TCP1, RNF169, DIDO1, LDAH, NUMB, ANAPC10, PRC1, HSPB1, NLRP1, TACC3, SAFB, PRKX, WWC2, AAK1, C11orf58, HIF1A,
MYO1F, ACVR1, SOS2, DHRS3, TMEM41B, CCT6A, DNPEP, CEP128, RC3H1, CAB39, HDLBP, USP25, RINT1, SLC17A5, ATG14, UTRN, ZFAND3, ZDHHC5, SEMA3A, PITPNA, WNK1, UBE2Z, CCDC138, RHOA, GATD1,
NSD2, PUM3, RHOH, FUBP3, GPHRA, MACC1, EML4, CENPF, NECTIN2, CCP110, TMEM33, KIF11, THEM4, RAB22A, SLC22A4, RPS11, TPP2, XXYLT1, IKBIP, POLE2, STK11, KIAA0319L, MYO18A, CD58, NUMA1,
DNMT3B, UBE4A, COX7A2, AOPEP, CSPP1, AGPAT5, RNGTT, NCOR2, DNAJB11, C6orf89, CPSF2, MTMR9, TRIM27, MACO1, HGS, CYB561A3, DPM1, MAP2K1, ELOVL5, CUL3, APBA2, PDXDC1, WDR45, VASP, SPATS2,
GGT7, ANK3, DHCR7, ASAP1, CHEK2, NCAPG2, TMEM63B, PELI1, UAP1, RAPGEF2, PPP2R5A, PMEPA1, ZNF562, TEX2, MFSD11, CISD1, TRA2A, EXOC6, CD44, RPL36, DSCAM, PPP4R3B, RPL11, SUMF2, CLIP2
